# SMARCA4 (DataSet_02_047)

Organism: Homo sapiens
Source: KnockTF
Method: differential expression after knockdown or knockout of a transcription factor or cofactor; direction is not given

Most changed genes, in the source's order (500):
ALOX15 STK32A ATP6V1G2 VGLL3 PAH NPR3 CASR RAX ALDH7A1 LRRC2 LPAR6 BMP7 PHEX B3GAT1 NRXN3 ESR1 PSORS1C1 SNORA8 OR1I1 NRP2 ABCA9 DCC SCNN1A OR10K1 USH2A
CHRNA3 CHIT1 TMEM132B BMPER TMC1 ARPP21 CAPN8 MYPN IL1B PDGFRB FGF12 PARVG SGMS2 MSRB3 RYR2 MATN2 OSBPL1A PLCXD2 ATP2C2 MRO CHRM1 OR8B8 GPR20 GDF1 GRM6
DGKI POU2F3 STXBP5L TMEM105 EYS OR2M3 GSTM5 DPYSL5 POLR2J2 MAP2 KRT15 LRRC19 CTRC OPRM1 ABCG4 OR6M1 TFEC UACA SVOPL OR7A17 HSD3B1 NAALADL1 PKHD1L1 HSPA2 CLDN2
IL1RAP FERMT1 DSC3 GPR65 CDH13 KCND3 RBP3 LINC03040 SYCP3 GLOD5 HEPACAM OSCAR ERN2 ZFP28 ADRB1 FHL1 RGS8 MYOF FNDC7 ENKUR PTPRN2 FZD6 NLGN1 GCNT1 PGC
CHADL LMAN1L MASP1 GPHA2 CX3CL1 EFEMP1 NID1 RAI2 OR4D1 HYDIN GRM7 PSG4 FBN3 EVPL SALL4 ANGPTL2 RNF144B ASXL3 ABCG8 LGSN RSPH10B KIF6 ZMAT1 MIXL1 GIMAP1
TFF3 FAM20C LRRTM1 EYA2 POM121L9P ASB18 SULT1A4 GPR62 LAMC2 GCNT3 PLXDC1 ZNF415 TRAF1 IGSF9B SLC6A12 BCHE NLGN4X B3GALT2 ALMS1P1 ZNF793 RAET1K PTX4 DUOXA1 C16orf90 GAGE12G
SH3RF2 GGT6 C1orf21 DCLK1 SIGLEC15 SAG SLC9A7 COL20A1 B3GNT7 GRIK2 CHSY3 ARHGEF15 CDH1 VSX1 FST KRT42P HLA-DRA WWC1 YAP1 LHX1 CALCRL CUX2 EPSTI1 WDR38 TMPRSS11D
ABI3BP AR SOX11 MUC6 OLFML2A HLA-DOA RANBP17 PRAMEF5 ARG1 MIR17HG HPYR1 SCGN ACSM2B DDC SLC14A1 DNAI3 GALNT9 ARHGEF33 CYP17A1 CGB1 ZNF135 PHF21B GPR50 SLC6A1 C9orf50
THSD4 KIAA1671 MAGEE1 LOC440700 SPON1 TFPI2 P2RY4 PLA2G2A PPP1R1A THRSP ZNF385D LMOD2 PSG6 RAB37 GRM3 PRODH GLB1L3 ZFP2 FCN3 VASH2 GPM6B LRP2 CNTNAP3 PRMT8 TAF1L
GNAT2 MDFIC SHROOM3 CA10 RGL4 NDST3 RXFP1 MAP7D2 ALPK2 BPESC1 INMT TCEAL7 PM20D1 PRODH2 DMP1 S1PR4 BMP6 HES2 NRCAM OGN ETNK2 PIGR CHRFAM7A OR8G1 TGM5
MEFV RARRES1 SORL1 SOX7 SPATA6 HAL PATJ CAPNS2 GEM AKR1B10 MEGF11 C1QTNF1 IL6R CALCR PRDM6 OPRK1 LILRB5 KLF12 PCDHB12 DSG3 MTTP TMC2 RAB39B ADAMTSL3 DCLK2
ALK HSF5 HEPHL1 KCNK4 CHST6 ARSI TRIML1 ZNF829 LOC440040 EBF2 DBIL5P2 SAMD13 FAM180A ANKAR PPAN-P2RY11 CRIP3 LOC100129138 PCOLCE2 WNT6 CMTM7 GFRA3 VCAN SDK1 EPHA1 KLK15
KCNMB2 FOXD4L5 ARNT2 CLDN14 GBP4 ARHGAP40 CPM DIP2C CNTNAP4 NEURL3 PRSS50 PRR4 ATAD3C CHN2 ACSBG2 FRG2B APBB1IP CBY2 EPX IL12RB1 YBX2 C16orf89 RPPH1 VIPR1 SOX30
RASGRF1 APOBEC3H ZBP1 UNC5D SYN2 DIO2 PRRT4 SCARA5 MS4A4A JAG1 SMO AGBL4 HRCT1 SLC17A3 SYT6 FABP6 ARMCX2 PCLO LOC339803 ABCC13 WWTR1 SEPTIN3 NECAB2 NEDD9 CCR2
ACRV1 SOAT2 NOG LCE1E TF EPHA8 RBFOX1 SIPA1L2 CD300A RBMS1 CALCA ANGPTL7 CGN SUGT1P3 CES1 FBLIM1 CYP46A1 DLX3 PTPN3 PCDH11X IMPG1 PLSCR4 HCRTR1 XG DPP6
ABHD12B ENAM DZIP1 PHLDB2 NTRK2 ZP1 HMGA2 EPS8 STEAP2 OXER1 CLEC1B OR4D9 FOXL1 TDRD6 GALNT17 COL25A1 PAX5 TMEM26 DLGAP2 PEG3 PSG5 CXorf49B CXorf49 CCL5 CABP1
FAM81B LOC100131496 GPR19 ARSD ARHGEF10L RAD21L1 CNTN6 PIWIL3 ZNF682 H4C2 TAC1 GADD45B ATP1A2 RAP1GAP2 NECTIN4 LPP TEKT2 TBX21 RGS1 ANK2 MARVELD2 PMCH CHI3L2 DTX3 MAP1S
DPEP1 RPH3A IRX4 HNF1A PCDH10 PSD2 TTLL10 SNX20 GSDMA OR6C75 ADAM32 ACTA1 CPZ GUCA1A PTPRM TP63 ZNF85 PTPN13 RBP1 F3 VSTM2L VRTN N4BP2L1 ZMYND15 ZNF750
HUNK RORC ENPP6 VWA3B KRT9 OR1A1 OR10H5 PCSK1 GPX2 GPC6 CCIN PLA2G4E MBP RD3 TNFSF12 FUT5 TSPO2 CSH2 CPB1 RNF183 FRMD3 FGF8 DDO ZSCAN16 PGM1
CPN1 OIT3 GALNT14 FCGR3B KRT13 XKRX FAM66C GPIHBP1 MRGPRG OSCP1 CSF2RB TLE2 H2AC20 ZNF556 SELPLG MTRNR2L8 TNMD VWF NHSL1 MDH1B CTLA4 HTR3A ZSCAN4 VIT MYADML
